Organism: Homo sapiens
Source: Enrichr library LINCS L1000 Chem Pert
Set type: genes differentially expressed after treatment with a drug or compound
Resource: https://clue.io/

Up-regulated or higher (57):
ACLY, AFF1, AGPAT1, ALDH18A1, APOA1, BEX4, BMAL1, CCNA2, COCH, COPS7B, COPS8, CTNNAL1, DHRS12, DKFZP434A062, DTNA, G3BP1, GEMIN4, GRK6, HAVCR1, HBB, HBS1L, HSPG2, ID4, IDUA, IFI44L,
IGF2BP2, IGF2R, IGFALS, IL17RC, IL27RA, IRS4, LDLRAP1, MAPRE3, NOTCH2, NOX4, NPR2, NR0B2, NR2E3, P2RY2, PATJ, PKLR, PPFIBP2, PPIA, PPP4C, PROM1, PVALB, PVR, REEP4, RGS9, RPAIN,
TAF4, TAPBPL, TBC1D1, TM4SF1, TXNRD1, WSB2, ZKSCAN4

Down-regulated or lower (30):
ARHGAP25, ASGR2, ASMT, CASP10, CCDC40, CD3G, CDC42, CIAPIN1, CRY2, CRYAB, CTSE, DCAF8, DCBLD2, DOT1L, DSP, ELK4, ERAP1, FAM163A, FGB, FUBP1, GATA3, HLTF, LYN, MAPK13, MBOAT7,
PGRMC1, SEC61A2, SNTB2, ZNF862, ZSCAN12

Gene set: CPD002 MCF7 6H-dibenzepine hydrochloride-10.0
